Paroxetine
Homo sapiens, Enrichr library Proteomics Drug Atlas 2023

Set type: proteins whose abundance changes after treatment with a compound
Resource: https://www.nature.com/articles/s41587-022-01539-0

Up-regulated or higher (148):
- AAMDC (adipogenesis associated Mth938 domain containing)
- ABHD4 (abhydrolase domain containing 4, N-acyl phospholipase B)
- ACSM3 (acyl-CoA synthetase medium chain family member 3)
- ADAM22 (ADAM metallopeptidase domain 22)
- ADIPOR1 (adiponectin receptor 1)
- ADK (adenosine kinase)
- AFAP1L1 (actin filament associated protein 1 like 1)
- AKT1S1 (AKT1 substrate 1)
- ALPK3 (alpha kinase 3)
- AMACR (alpha-methylacyl-CoA racemase)
- ANKRD18B (ankyrin repeat domain 18B)
- ANTXR2 (ANTXR cell adhesion molecule 2)
- APOB (apolipoprotein B)
- ARG2 (arginase 2)
- ARHGEF37 (Rho guanine nucleotide exchange factor 37)
- AVEN (apoptosis and caspase activation inhibitor)
- BACH2 (BACH transcriptional regulator 2)
- BAG3 (BAG cochaperone 3)
- BANF1 (barrier to autointegration nuclear assembly factor 1)
- BCAS2 (BCAS2 pre-mRNA processing factor)
- C7 (complement C7)
- CALM2 (calmodulin 2)
- CASP10 (caspase 10)
- CASP9 (caspase 9)
- CD63 (CD63 molecule)
- CDKN1A (cyclin dependent kinase inhibitor 1A)
- CDKN1B (cyclin dependent kinase inhibitor 1B)
- CECR2 (CECR2 histone acetyl-lysine reader)
- CELSR3 (cadherin EGF LAG seven-pass G-type receptor 3)
- CEMIP (cell migration inducing hyaluronidase 1)
- CHCHD4 (coiled-coil-helix-coiled-coil-helix domain containing 4)
- CLTA (clathrin light chain A)
- CPVL (carboxypeptidase vitellogenic like)
- CSTF2 (cleavage stimulation factor subunit 2)
- CTHRC1 (collagen triple helix repeat containing 1)
- CUTA (cutA divalent cation tolerance homolog)
- CYB5A (cytochrome b5 type A)
- CYP1A1 (cytochrome P450 family 1 subfamily A member 1)
- DBI (diazepam binding inhibitor, acyl-CoA binding protein)
- DCTN2 (dynactin subunit 2)
- DDTL (D-dopachrome tautomerase like)
- DFFB (DNA fragmentation factor subunit beta)
- DGCR2 (DiGeorge syndrome critical region gene 2)
- DISP2 (dispatched RND transporter family member 2)
- DOHH (deoxyhypusine hydroxylase)
- DUOX1 (dual oxidase 1)
- DUSP6 (dual specificity phosphatase 6)
- ENOX2 (ecto-NOX disulfide-thiol exchanger 2)
- ERBB3 (erb-b2 receptor tyrosine kinase 3)
- FADS1 (fatty acid desaturase 1)
- FAM171A2 (family with sequence similarity 171 member A2)
- FAM219B (family with sequence similarity 219 member B)
- FDFT1 (farnesyl-diphosphate farnesyltransferase 1)
- FGFBP1 (fibroblast growth factor binding protein 1)
- FZR1 (fizzy and cell division cycle 20 related 1)
- GATA2 (GATA binding protein 2)
- GINS4 (GINS complex subunit 4)
- GJC1 (gap junction protein gamma 1)
- GXYLT1 (glucoside xylosyltransferase 1)
- H1-0 (H1.0 linker histone)
- HAUS7 (HAUS augmin like complex subunit 7)
- HMGCR (3-hydroxy-3-methylglutaryl-CoA reductase)
- HMGCS1 (3-hydroxy-3-methylglutaryl-CoA synthase 1)
- IDI1 (isopentenyl-diphosphate delta isomerase 1)
- IFI30 (IFI30 lysosomal thiol reductase)
- IGSF8 (immunoglobulin superfamily member 8)
- JPT1 (Jupiter microtubule associated homolog 1)
- KCTD12 (potassium channel tetramerization domain containing 12)
- KIZ (kizuna centrosomal protein)
- KLHL2 (kelch like family member 2)
- KLHL25 (kelch like family member 25)
- LGALS1 (galectin 1)
- LGALS3 (galectin 3)
- LRP12 (LDL receptor related protein 12)
- LSS (lanosterol synthase)
- MCFD2 (multiple coagulation factor deficiency 2, ER cargo receptor complex subunit)
- MCOLN2 (mucolipin TRP cation channel 2)
- MED8 (mediator complex subunit 8)
- MFAP3 (microfibril associated protein 3)
- MFAP3L (microfibril associated protein 3 like)
- MIEN1 (migration and invasion enhancer 1)
- MRFAP1 (Morf4 family associated protein 1)
- MVK (mevalonate kinase)
- MXRA7 (matrix remodeling associated 7)
- MYL6 (myosin light chain 6)
- NCOA1 (nuclear receptor coactivator 1)
- NCOA4 (nuclear receptor coactivator 4)
- NENF (neudesin neurotrophic factor)
- NOTCH3 (notch receptor 3)
- NR4A2 (nuclear receptor subfamily 4 group A member 2)
- NUCB1 (nucleobindin 1)
- NUP62 (nucleoporin 62)
- PAIP2 (poly(A) binding protein interacting protein 2)
- PARP16 (poly(ADP-ribose) polymerase family member 16)
- PBXIP1 (PBX homeobox interacting protein 1)
- PCSK9 (proprotein convertase subtilisin/kexin type 9)
- PDCD4 (programmed cell death 4)
- PECR (peroxisomal trans-2-enoyl-CoA reductase)
- PFDN1 (prefoldin subunit 1)
- PLEKHG1 (pleckstrin homology and RhoGEF domain containing G1)
- PLPP2 (phospholipid phosphatase 2)
- POLR2I (RNA polymerase II subunit I)
- PPP1R3D (protein phosphatase 1 regulatory subunit 3D)
- RBM48 (RNA binding motif protein 48)
- RFX7 (regulatory factor X7)
- RIOX1 (ribosomal oxygenase 1)
- RNASEH2C (ribonuclease H2 subunit C)
- RPAIN (RPA interacting protein)
- RPL37 (ribosomal protein L37)
- RPLP1 (ribosomal protein lateral stalk subunit P1)
- RRN3 (RNA polymerase I transcription factor RRN3)
- S100A14 (S100 calcium binding protein A14)
- SASH1 (SAM and SH3 domain containing 1)
- SCD (stearoyl-CoA desaturase)
- SERPINI1 (serpin family I member 1)
- SKP1 (S-phase kinase associated protein 1)
- SLC2A4RG (SLC2A4 regulator)
- SLC67A1 (solute carrier family 67 member 1)
- SLC6A17 (solute carrier family 6 member 17)
- SNCA (synuclein alpha)
- SPC24 (SPC24 component of NDC80 kinetochore complex)
- SPHK2 (sphingosine kinase 2)
- SQLE (squalene epoxidase)
- SUB1 (SUB1 regulator of transcription)
- TANK (TRAF family member associated NFKB activator)
- TFAP2C (transcription factor AP-2 gamma)
- TIMM8B (translocase of inner mitochondrial membrane 8 homolog B)
- TLCD4 (TLC domain containing 4)
- TM7SF3 (transmembrane 7 superfamily member 3)
- TMEM135 (transmembrane protein 135)
- TMEM260 (transmembrane protein 260)
- TMEM263 (transmembrane protein 263)
- TNNC2 (troponin C2, fast skeletal type)
- TPM4 (tropomyosin 4)
- TRIM2 (tripartite motif containing 2)
- TRNP1 (TMF1 regulated nuclear protein 1)
- TSPAN3 (tetraspanin 3)
- TSR2 (TSR2 ribosome maturation factor)
- TTPA (alpha tocopherol transfer protein)
- UBL5 (ubiquitin like 5)
- UBQLN1 (ubiquilin 1)
- UBQLN2 (ubiquilin 2)
- VSNL1 (visinin like 1)
- WNK2 (WNK lysine deficient protein kinase 2)
- ZNF189 (zinc finger protein 189)
- ZNF317 (zinc finger protein 317)
- ZNF362 (zinc finger protein 362)
- ZNF536 (zinc finger protein 536)

Down-regulated or lower (142):
ABHD5, ADGRE2, ALKBH1, AP5S1, ASAH1, ATP8B3, AUNIP, AXL, B2M, BCL2L12, BCORL1, C1D, CASP4, CAV2, CBLC, CCDC112, CCDC158, CCNC, CD151, CEP44, CERS6, CETN1, CHN1, CKM, DCHS1,
DDX52, DKK1, DMAC2L, DNAH1, DOLPP1, E2F8, EEF2KMT, EREG, F3, FAM53B, FAT2, FBXO44, FLNA, FN1, GAB1, GLT8D1, GNPNAT1, GRB14, GSTZ1, HAL, HBA1, HBS1L, HIVEP2, HSD11B2, HSPA8,
IFFO1, IGFBP3, ITPR2, JAK2, KLHL18, KMT2B, KRT222, LGMN, LYRM1, LYRM4, MCOLN1, MCUB, MIMS2, MPND, MRPL33, MTFMT, MYH2, MYH8, NAAA, NEB, NIPA1, NRIP1, NUDT6, PBLD, PDSS1,
PLIN2, PLSCR1, PML, POLH, PPP1R26, PPP3CB, PPT1, PRG4, R3HDM2, RAP1B, RARG, RBP7, REV3L, RGN, RRAGC, RUNX3, SDC4, SELENOK, SELENOW, SERINC1, SERPINB8, SESN2, SFR1, SHROOM2, SLC10A4,
SLC12A4, SLC19A2, SLC35C1, SLC35F2, SLC38A1, SLC38A9, SLC39A14, SLC6A6, SLC7A1, SLC7A2, SLC7A5, SMPD1, SMTN, SOCS2, TBP, TCP11L1, TDRD6, TFR2, TGOLN2, TNFRSF10A, TOP1MT, TRPM1, TSC22D2, TSPAN14, TSPAN31,
TSPAN9, TTYH3, TWF1, ULBP1, UNC13D, VWA3B, VWA5B2, ZDHHC9, ZG16B, ZNF34, ZNF451, ZNF460, ZNF525, ZNF689, ZNF696, ZNF711, ZNF714
